Organism: Homo sapiens
Source: Enrichr library RummaGEO DrugPerturbations 2025
Set type: genes differentially expressed after treatment with a drug or compound
Resource: https://rummageo.com/

Up-regulated or higher (1409):
AAK1, AAMDC, AARS1, ABAT, ABCA12, ABCA7, ABCB1, ABCC6, ABHD15, ABHD4, ABL1, ABO, ACACB, ACAD10, ACADL, ACADM, ACADS, ACADSB, ACBD4, ACBD7, ACE2, ACHE, ACOT13, ACSF2, ACSM3,
ACY3, ADA2, ADAM22, ADAM28, ADAR, ADD3, ADGRF4, ADGRG1, ADGRG7, ADH1C, ADH6, ADH7, ADM2, AFDN, AFF1, AGO4, AGR3, AGXT, AHNAK, AHRR, AJUBA, AKAP13, AKAP5, AKAP9, ALAD,
ALDH1A1, ALDH1B1, ALDH2, ALDH3B1, ALDH4A1, ALDH5A1, ALDH6A1, ALDH7A1, ALPG, ALPK1, ALPP, AMACR, AMN, AMOT, AMOTL2, ANK3, ANKRD1, ANKRD12, ANKRD26, ANKRD33B, ANKRD36, ANKRD36C, ANKRD49, ANKRD9, ANO9,
ANPEP, ANXA3, ANXA9, AOC1, APAF1, APBB2, APH1B, APLP2, APOBEC3B, APOBEC3F, APOD, APOL1, APOL2, APOL6, AQP9, AREG, ARFGEF3, ARHGAP18, ARHGEF12, ARHGEF17, ARHGEF37, ARHGEF40, ARID4A, ARID4B, ARID5B,
ARPIN-AP3S2, ARRDC3, ARSD, ARVCF, ASAP3, ASNS, ASPG, ASPM, ATF3, ATF4, ATF6B, ATF7IP, ATOH1, ATOH8, ATOSA, ATP10B, ATP2B4, ATP8A1, ATP9A, ATXN1, ATXN7L1, B2M, B3GALT4, B3GNT8, B4GALNT2,
B4GALT1, BACH2, BAZ1A, BAZ2B, BBC3, BBS12, BBS2, BCAM, BCAS1, BCAS3, BCKDHB, BCO1, BDH2, BDKRB2, BEND7, BEST1, BICDL2, BIRC3, BLNK, BLTP1, BLTP3A, BLVRA, BMF, BMP2, BMP2K,
BMPR2, BNIP3L, BNIP5, BRCA1, BRCA2, BRIP1, BST2, BTG2, BTN2A2, BTN3A1, BTN3A2, BTN3A3, C11orf52, C16orf46, C17orf113, C1D, C1orf115, C1orf116, C1QL1, C1R, C1RL, C20orf144, C3orf62, C4orf33, C5,
C5AR2, CAB39L, CACFD1, CALCOCO1, CALD1, CALM3, CALML4, CAMK2G, CAPN2, CAPN5, CAPN9, CARD16, CARHSP1, CASK, CASP10, CASP7, CASZ1, CAVIN1, CBFA2T2, CCDC102A, CCDC122, CCDC159, CCDC170, CCDC183, CCDC186,
CCDC28A, CCL2, CCL20, CCL28, CCL4L2, CCL5, CCN2, CCNE2, CCNG2, CCNJL, CCR3, CCSER2, CD82, CD99, CDH15, CDH5, CDHR1, CDHR5, CDK5RAP2, CDK5RAP3, CDKL5, CDKN2B, CDX2, CELSR3, CEMIP2,
CEP162, CEP290, CEP295, CERCAM, CERS4, CES3, CFAP276, CFAP299, CFB, CFI, CFLAR, CFTR, CGN, CHAC1, CHD6, CHD9, CHI3L2, CHP2, CIRSR, CKB, CLDN23, CLIP1, CLMN, CLU, CMAS,
CNFN, CNKSR3, CNN3, CNTRL, COBLL1, COL16A1, COL7A1, COMMD7, COXFA4L3, CPEB3, CPLANE1, CPNE2, CRACDL, CREB3L4, CREBRF, CROCC, CRYBG1, CRYBG2, CRYBG3, CRYL1, CSF1, CSRP1, CTRB2, CTSD, CTSS,
CTSV, CUL9, CUX1, CXADR, CXCL1, CXCL16, CXCL2, CXCL3, CXCL5, CYLD, CYP1A1, CYP1A2, CYP26A1, CYP2U1, CYP4F11, CYSTM1, CYTH1, CYTH3, DACH1, DAG1, DAPK1, DAPK2, DAPK3, DCP2, DDAH2,
DDHD2, DDIT3, DDO, DDX60, DECR1, DEFA6, DEGS1, DEGS2, DENND11, DENND1C, DENND2B, DENND4C, DENND5A, DENND5B, DHFR2, DHRS12, DHRS2, DHTKD1, DHX58, DIP2C, DLL1, DLL4, DMBT1, DMD, DMTN,
DNAAF6, DNAH1, DNAH7, DNAJB2, DNAJC15, DNAJC4, DNASE1, DNMT3B, DOK4, DORIP1, DPEP1, DPP4, DRAM1, DRGX, DSCAM, DSPP, DST, DTX3L, DTX4, DUSP12, DUSP8, DYNC1H1, DYNC1LI2, DZIP3, ECE1,
ECI2, ECM2, EDN1, EGFL7, EHHADH, EIF2AK2, EIF4A2, ELAPOR1, ELAPOR2, ELF3, ELMOD1, ELOF1, ELOVL7, ENPP5, ENTHD1, ENTPD2, ENTREP2, EPB41L1, EPC2, EPG5, EPHA10, EPHX2, EPM2AIP1, EPPK1, EPS8L2,
EPSTI1, ERAP1, ERBB2, ERBB3, ERBIN, ERC2, ERO1B, ERP27, ERV3-1, ETS1, ETS2, ETV6, ETV7, EXOC3L4, FAAH2, FABP1, FABP7, FAM110C, FAM111A, FAM111B, FAM114A1, FAM120B, FAM120C, FAM131B, FAM149B1,
FAM151A, FAM163B, FAM177A1, FAM228B, FAN1, FBXL20, FBXO32, FBXO34, FBXO39, FCGRT, FCRL5, FGD3, FGD4, FGGY, FILIP1L, FITM2, FLOT1, FMN1, FMOD, FNDC5, FOSL2, FOXC1, FOXJ2, FOXN3, FOXO3,
FOXO4, FOXS1, FRK, FRMD3, FRMD4B, FRYL, FSTL1, FTH1, FUCA1, FUT2, FXYD3, FYCO1, FZD1, FZD7, FZR1, GAA, GAB2, GABARAP, GABARAPL1, GABRA4, GADD45A, GAL3ST4, GALM, GALNT6, GANC,
GASK1A, GATM, GBA3, GBP1, GBP2, GBP4, GBP5, GCC2, GCNT1, GCNT4, GCNT7, GGT6, GHRL, GIMAP2, GLS2, GLUL, GLYAT, GLYCTK, GOLGA2, GOLGA6L9, GOLGA8M, GOLGA8R, GOLGB1, GOLIM4, GOLM1,
GOLPH3L, GPR137, GPR15LG, GPR161, GPR37L1, GPRC5B, GPRIN2, GPRIN3, GPX8, GRAMD2A, GRHL1, GRIPAP1, GRN, GSDMB, GSDMD, GSN, GSTA1, GSTA4, GSTM3, GSTM4, GSTZ1, H1-0, H2AC6, H2BC21, H6PD,
HAAO, HADH, HAL, HAVCR1, HBP1, HCAR2, HCST, HDAC11, HDAC5, HDAC6, HEATR4, HECA, HECTD2, HEG1, HELZ2, HEPACAM2, HERC1, HERC6, HFE, HGSNAT, HHLA2, HID1, HILPDA, HIVEP1, HLA-A,
HLA-B, HLA-C, HLA-E, HLA-F, HMBOX1, HMG20B, HMGB2, HMGB3, HMGN5, HMOX1, HNF1B, HOGA1, HSD17B8, HSPA2, HSPB1, HSPB8, HTN1, HTRA1, ICAM1, IDNK, IFI16, IFI27, IFI27L2, IFI30, IFI35,
IFI44L, IFI6, IFIH1, IFIT1, IFIT2, IFIT3, IFITM1, IFITM3, IFNAR2, IGF1R, IGFL1, IGSF3, IKBKE, IL10RB, IL12B, IL13RA1, IL17RC, IL1R1, IL32, IL34, IL4I1, ILDR1, INAVA, ING4, INSR,
IQSEC2, IRF1, IRF2, IRF9, ISG15, ISG20, ITGA1, ITGA9, ITGAV, ITGB6, ITGB8, ITM2B, ITPKC, ITPR2, ITSN1, ITSN2, IYD, JDP2, JMY, JPH2, KANK2, KAT14, KAT2B, KATNAL1, KBTBD3,
KCND3, KCNJ13, KCNK15, KCNQ1, KDM3B, KDM5A, KDM6A, KHNYN, KIAA0232, KIDINS220, KIF12, KIF19, KIF3C, KIF5C, KLF2, KLF6, KLF7, KLHDC7B, KLHL24, KLHL5, KLK1, KLKB1, KMT2A, KMT2C, KMT2E,
KNG1, KNL1, KREMEN1, KRT17, KRT20, KRT7, KRT80, KRTAP3-1, LACC1, LACTB, LAMA5, LAMC1, LAMP3, LATS2, LCN12, LCN15, LCN2, LDHD, LGALS3, LGALS9, LGI4, LGR5, LGSN, LHFPL3, LHPP,
LIMA1, LIMCH1, LIME1, LMNB2, LPCAT3, LPIN2, LPP, LRATD1, LRIG1, LRRC14, LRRC23, LRRC3, LRRC31, LRRC75B, LRRCC1, LTBP1, LXN, LY75-CD302, LYZ, MAFB, MAGED1, MAGED2, MALRD1, MAN1A1, MAN1C1,
MAN2B2, MAP2K6, MAP3K1, MAP3K13, MAP3K14, MAP4, MAP6, MAPK8IP3, MARCKS, MARVELD3, MAST4, MATN2, MB, MDK, MDM4, MEF2C, MEGF8, MELTF, METTL27, MEX3A, MFSD6, MGAM2, MGAT4A, MICAL1, MINDY1,
MINDY2, MKNK2, MLPH, MLXIP, MMP14, MMP24OS, MMP25, MMP7, MMUT, MN1, MOGAT2, MOGAT3, MOV10, MPC2, MPHOSPH8, MPND, MPP7, MRTFB, MSRB2, MT1E, MT2A, MTM1, MTNR1A, MUC1, MUC12,
MUC13, MUC20, MUC3B, MVP, MX1, MXD4, MYADML2, MYCL, MYH14, MYH3, MYH9, MYL12BP2, MYL6, MYL9, MYLK, MYO15B, MYO5A, MYO5C, MYO6, MYRIP, N4BP2, N4BP2L1, NAGK, NAPEPLD, NAPSA,
NBPF10, NBPF14, NBPF26, NBR1, NCALD, NCOA1, NCOA2, NDRG1, NDRG2, NDST4, NEB, NECTIN2, NECTIN3, NEDD4, NEDD9, NELL1, NEO1, NEURL1B, NEURL3, NF1, NFAT5, NFATC2, NFE2L1, NFKBIA, NFKBIZ,
NGEF, NHERF4, NIBAN1, NKTR, NMI, NOD1, NOL4L, NOTCH2NLB, NOXA1, NOXO1, NPC2, NPNT, NPPB, NPR1, NR1I2, NR5A2, NRCAM, NREP, NTAN1, NTN4, NTRK2, NUAK1, NUAK2, NUB1, NUCB1,
NUCB2, NUCKS1, NUDT7, NUMA1, NUPR1, NUTM2D, NXPE3, OAS2, OAS3, OAT, OCEL1, OCLN, OFD1, OGA, OLFM4, OLFML2A, OPHN1, OPLAH, OPN3, OPTN, OR2I1, OR5AN1, ORAI2, ORAI3, OS9,
OSBPL1A, OSGIN1, OSR2, OTUD1, OXR1, P2RX4, P2RY10, P2RY13, P4HA2, PACS1, PADI2, PALLD, PANK1, PAPPA, PAQR8, PARD3B, PARP10, PARP14, PARP9, PARVA, PATJ, PATL2, PATZ1, PBLD, PBX1,
PBXIP1, PCBP4, PCDHA10, PCDHB8, PCDHGA5, PCK1, PCK2, PCLO, PCMTD1, PCP2, PCSK4, PDCD4, PDE5A, PDE6G, PDGFB, PDK2, PDK4, PDLIM1, PDLIM2, PDZD8, PDZK1, PDZK1IP1, PEAK1, PGAP3, PGBD5,
PGCKA1, PGM1, PGM2L1, PHF11, PHGDH, PHGR1, PHIP, PHLPP2, PHYH, PHYKPL, PIGU, PIGZ, PIK3IP1, PIK3R1, PIK3R3, PILRB, PINK1, PKDCC, PKN1, PLA2G2A, PLA2G4C, PLA2R1, PLAAT2, PLAAT4, PLAGL2,
PLAU, PLBD1, PLCB4, PLCD1, PLCE1, PLCH1, PLCH2, PLEKHB1, PLEKHG1, PLEKHG3, PLEKHG5, PLEKHG6, PLEKHS1, PLOD2, PLPP1, PLPP5, PLPP6, PM20D1, PMEL, PML, PMM1, PMP22, PNCK, PNPLA2, PNPLA7,
PNRC1, POF1B, POGZ, POU2F3, PPARGC1B, PPFIBP2, PPIC, PPL, PPP1R12B, PPP1R14C, PPP1R14D, PPP1R3B, PPP1R9A, PPP2R3A, PPP2R5B, PPP3CA, PRAP1, PRDX5, PRKCSH, PRLR, PRMT2, PROKR2, PROX1, PRPF40B, PRPSAP1,
PRR15L, PRRG4, PRSS23, PRSS35, PRSS8, PRUNE2, PRXL2A, PSAPL1, PSD2, PSD4, PSG4, PSG5, PSG7, PSMB10, PSMB8, PSMB9, PSME1, PSTPIP2, PTGES, PTK6, PTMS, PTPN14, PTPN21, PTPN6, PTPRD,
PTPRH, PTPRJ, PTPRK, PTPRU, PUS10, PXDC1, PXYLP1, PYROXD2, QPCT, QPRT, RAB11FIP1, RAB15, RAB17, RAB32, RAB37, RAB4B, RAB5B, RAB8B, RALGAPA1, RALGPS1, RASGEF1B, RASSF10, RBL2, RBPMS, RC3H1,
RCAN1, RCN1, REL, REPS2, RETREG1, REV3L, RFLNA, RFX5, RGL3, RGMB, RGS18, RGSL1, RHBDF1, RHOB, RHOBTB1, RHPN1, RIN2, RIPK3, RND3, RNF186, RNF19A, RNF213, RNF24, ROBO1, ROCK2,
RPS6KA2, RSAD2, RSF1, RSPH3, RTP4, S100A10, SAA2, SACK1B, SACK1E, SAMD12, SAMD4A, SAMD9, SAMD9L, SAMTOR, SANBR, SAP25, SAP30L, SARM1, SBDS, SBF2, SCAF11, SCARB2, SCML4, SCN2A, SCNN1A,
SCO2, SCPEP1, SDCBP2, SDHA, SEC16B, SECISBP2L, SECTM1, SELENBP1, SELENON, SELENOP, SEMA5A, SEMA6A, SEMA6D, SEPTIN3, SEPTIN6, SEPTIN8, SESN1, SESN3, SETDB2, SEZ6L2, SGK3, SGMS1, SH2B3, SH3BGRL, SH3BGRL2,
SH3KBP1, SH3PXD2B, SH3RF2, SHANK2, SHFL, SHISA4, SHROOM3, SHTN1, SIAE, SIPA1L3, SIX4, SKAP2, SLC11A2, SLC15A3, SLC16A4, SLC1A1, SLC1A4, SLC22A23, SLC23A1, SLC24A1, SLC25A23, SLC26A11, SLC26A2, SLC26A3, SLC26A5,
SLC29A4, SLC2A6, SLC2A8, SLC30A4, SLC35F4, SLC38A1, SLC38A4, SLC39A2, SLC39A5, SLC3A1, SLC40A1, SLC44A4, SLC46A1, SLC4A8, SLC6A2, SLC6A9, SLC7A7, SLC7A8, SLC9D1, SLCO2B1, SLFN5, SLITRK3, SMAD3, SMARCA1, SMARCA2,
SMIM14, SMIM24, SMLR1, SMOC2, SMPD3, SMYD4, SNX10, SNX7, SOCS1, SORBS1, SORBS2, SORBS3, SORL1, SORT1, SOS2, SOWAHB, SOX4, SP100, SP140L, SP8, SPATA20, SPATA32, SPATS2L, SPDYE6, SPEF2,
SPG11, SPINK1, SPINK5, SPMIP4, SPON2, SPTLC3, SRARP, SRD5A3, SRGAP2, SRPK2, SSH3, STAP2, STARD5, STAT2, STAT3, STAT5A, STBD1, STK38, STK38L, STOML1, STYK1, SUCLG2, SUN2, SUOX, SVIL,
SWAP70, SYBU, SYCP1, SYCP2, SYNE2, SYNPO, SYT8, SZT2, TAGLN, TAPBP, TAPBPL, TAX1BP1, TAX1BP3, TBC1D1, TBC1D8B, TBX2, TCAF1, TCEA3, TCEAL9, TCF19, TCN2, TCP10L, TDRD1, TDRD7, TEAD2,
TENT5B, TENT5C, TEP1, TESK2, TET2, TFAP2C, TGFB1I1, TGFB2, THNSL2, THRB, TIAM2, TIMP2, TIPE3, TJP1, TK2, TLR3, TM4SF20, TMC4, TMCC3, TMEM106B, TMEM120A, TMEM141, TMEM144, TMEM187, TMEM229B,
TMEM236, TMEM252, TMEM253, TMEM254, TMEM35B, TMEM44, TMEM51, TMEM52B, TMEM53, TMEM59, TMEM98, TMPRSS13, TMPRSS3, TMPRSS4, TMT1A, TNF, TNFRSF14, TNFRSF9, TNFSF10, TNFSF13, TNIP1, TNNI3, TOGARAM1, TOR1AIP2, TP53I11,
TP53I3, TP53INP1, TP53INP2, TPM1, TPO, TRADD, TRAF1, TRAFD1, TRAK1, TRANK1, TRAPPC6A, TRIM21, TRIM22, TRIM24, TRIM29, TRIM44, TRIM45, TRIM6-TRIM34, TRIM69, TRIM73, TRPM4, TRPM6, TRPM7, TSC22D3, TSPAN3,
TSPAN31, TSPAN8, TSSK6, TTBK2, TTYH3, TUBA1A, TUG1, TVP23C-CDRT4, TWF2, TXNIP, UACA, UBA7, UBD, UBE2L6, UBQLN2, UBTD2, UCP2, UGT2A3, UGT2B11, UGT2B15, ULK1, UMAD1, UNC13A, UNC5CL, UNC93A,
UPF2, UPK3B, UPRT, UTRN, VAV2, VAV3, VGLL1, VIL1, VILL, VPS13A, VPS13B, VPS13C, VPS13D, WASHC2C, WASHC3, WBP1, WDFY1, WDFY3, WDFY4, WDR54, WDTC1, WEE1, WIPI1, WNT11, WWC2,
XAF1, XCR1, XRN1, YPEL1, YPEL3, YPEL5, ZBED1, ZBP1, ZBTB10, ZBTB20, ZBTB21, ZBTB38, ZBTB41, ZBTB42, ZC3H12B, ZC3H6, ZC4H2, ZDHHC1, ZFC3H1, ZFHX3, ZFP28, ZFP3, ZFP30, ZFP36L1, ZFP41,
ZFYVE1, ZFYVE26, ZIM3, ZKSCAN1, ZMIZ1, ZMYM4, ZNF107, ZNF117, ZNF138, ZNF160, ZNF181, ZNF189, ZNF2, ZNF22, ZNF233, ZNF260, ZNF266, ZNF268, ZNF28, ZNF292, ZNF302, ZNF320, ZNF33A, ZNF33B, ZNF347,
ZNF350, ZNF358, ZNF362, ZNF395, ZNF429, ZNF445, ZNF490, ZNF493, ZNF532, ZNF548, ZNF549, ZNF563, ZNF587, ZNF606, ZNF608, ZNF611, ZNF620, ZNF629, ZNF630, ZNF644, ZNF658, ZNF704, ZNF711, ZNF761, ZNF766,
ZNF775, ZNF83, ZNF84, ZNF91, ZNF93, ZNFX1, ZSCAN26, ZSWIM4, ZXDA

Down-regulated or lower (1619):
TOMM6, MPLKIP, LDHA, ABCC4, ETV4, TXNDC5, SH3RF1, NETO2, ARMC10, HNRNPF, MSTO1, JAG1, CENPB, RPLP2, RPL9, TUBA4A, NOP16, PNPT1, MRPL38, HM13, RCAN2, TNFRSF10B, EIF3E, TMEM43, FASTKD3,
UTP20, RPS6KB2, NAE1, STX10, GTF3C4, PSMB2, DMKN, BOLA2B, EIF4E, DNAAF5, MRPL42, PCNA, TKT, ADISSP, METTL2B, CNPY2, CDC25A, LIN7C, FAF1, KRR1, SNAPC3, CENPA, ATP6V1B2, RBP1, TOP1,
TUBG1, SLC25A3, PLIN2, SNRNP70, RPL27, RNF138, EXOSC4, COLGALT1, DPCD, HSPD1, LYSMD2, EIF4H, MARCHF4, SELENOF, CSTB, C2orf69, GTPBP3, VCP, DHX33, MTPN, ST3GAL4, ITGA2, SSRP1, PARK7, KRT8,
BIN1, SSR3, THOP1, DESI2, RPS6, CDC37, RRP1B, YAP1, NUP155, GSTO1, STOML2, EIF2A, HYPK, EXOSC5, PRPF31, MANEAL, IDH3A, TBL1XR1, TOMM70, EPOP, KLF16, GNL2, EHD4, TBXAS1, GPRC5A,
TEX261, APRT, PRMT5, HARS1, MRPL35, ADRM1, RANGAP1, LRPPRC, GDNF, TALDO1, ABT1, CARM1, RRP8, GRSF1, NDUFAF4, MYH15, NIFK, XPOT, PHLDB2, POLR2F, PGAM4, SERPINA2, SLC33A1, TRMT112, CEBPZ,
HAUS2, PAICS, DPH2, NTHL1, FTSJ3, PKN2, FBL, FOXQ1, TGFBR2, C3orf52, PROCR, TGFB1, EIF3C, FERMT1, MRGBP, DHRS9, ATP5F1B, MRM2, RAB10, PPP3R1, GEMIN5, NCBP1, EXOSC2, ZMYND19, POLR2B,
PTPN11, HBA1, MID1IP1, ATG16L1, TYSND1, YRDC, TNFRSF12A, LDHB, NOMO2, API5, NIP7, KIAA1549L, FURIN, TRAF7, FASTKD4, SYNCRIP, DCPS, MYEOV, MAOB, UBE2M, MZT1, UBE2V1, PAIP2, CDA, DUS1L,
NUP133, U2AF1, RNPS1, PITHD1, SFPQ, QDPR, AARSD1, SRSF1, POP7, NQO1, LARP4, PSMB7, RPL18A, ATP2B1, RINT1, SLC25A32, STT3B, CCDC86, RPL7L1, TYW1, SENP3, TMX2, MAPKAPK2, ABCE1, GRB2,
HDAC1, GCNT3, KRT18, SKA3, NPR2, BTN3A3, IGFBP4, SMNDC1, DBF4, PPP3CA, PCMT1, GSPT1, PITPNB, SUGT1, UMPS, SMIM3, TLCD3A, YWHAB, LY6E, IL27RA, SLC35D4, ETF1, PAPOLA, TNPO1, MCL1,
WDR74, CDK8, ZBED2, PRKACB, CTNNAL1, BYSL, ETHE1, TMEM259, SF3B6, YBX1, YBX3, GCLM, ECSIT, HKDC1, TIMP1, ABCB8, NRP1, CCT2, LRP8, KDELR2, PHF23, EMC9, INAFM2, PSMG1, WBP11,
ERCC6L, PPRC1, ANXA2, JTB, TM4SF1, RPL23A, TEX10, NFXL1, TRMU, MALL, CDC6, AP2B1, RPS4X, PRSS3, PPAN-P2RY11, RPL23, RRP15, CCT8, SLC22A3, WSB2, PLIN3, FAM8A1, ARRB1, PCDHB16, COPS3,
SEMA3A, SLC25A39, ASB9, SUCLA2, PTPRG, DNAJB11, POMP, GUF1, SCARB1, HSPA8, LBR, OTC, IPO4, USP14, POM121, WDR46, EIF4G2, WDR75, CTNNB1, CENPV, EI24, BAG2, YTHDF1, NLE1, CHLSN,
AURKA, MLXIPL, APTX, CLCN5, STMN3, SBDS, PSMD14, USP39, TMEM167A, DNAJA2, HOXB9, GJA3, ABCF2, ITGB5, SPRED1, INTS14, HOOK2, TMED9, MRPS5, UBE2D3, GCFC2, UTP15, TNFRSF10A, DHX15, ERO1A,
EIF1, CYRIB, PPIL1, RHOF, ELAC2, TTC27, MICAL2, METAP2, TNFRSF21, SNX8, SLC16A1, EMC1, C11orf58, ACOX2, LRWD1, EPB41L2, PFDN2, SLC38A2, ABHD17C, S100A4, GTPBP10, PSMD2, ALYREF, MYO19, DUS3L,
BCL2L12, NUP93, RNASEH1, TRIB1, KAT2A, LYRM4, PELO, RPL7, PLEK2, DLGAP3, TGFBI, KRT81, NAT8, NARS2, UTP18, URB2, ANXA1, CDV3, NDUFA9, RUVBL2, VPS26A, NME1, DDX47, EIF3M, OSBPL8,
GLRX, HRNR, FXYD5, DCBLD2, TARDBP, NCAPH2, SEPHS1, DNAJC8, PREPL, RPS16, MPC1, EIF2B4, LIF, CDC123, NOC3L, BRMS1L, LYAR, FAM91A1, VAC14, EIF3F, UTP11, GSTT2B, SND1, CALU, COPRS,
EMP1, PEX6, LAGE3, ETNK1, ERI1, TMEM39A, PLK3, EEF1B2, NOL7, BCL2L1, TTC4, TWNK, CTDNEP1, ELL2, TRAP1, MTHFD1L, TUFM, AUP1, CLN6, XRCC5, OTUD6B, COPS6, AHCYL1, TMEM70, CCNB1,
PITPNA, PRMT1, AEN, IRS1, PHB2, EIF4B, ADGRA3, ANKRD22, FHL2, PSMD1, ATP6V0B, EOLA2, RPL3, TMEM248, TFDP1, SAR1A, PAPSS2, STIP1, CLMP, HSP90AA1, CARS2, GDE1, ALDH3A2, RPE, MAP3K7,
DCXR, HBS1L, SEH1L, PDIA4, PRDX1, TMX1, UBQLN4, CDC25B, VPS4A, NT5C3B, MCMBP, THADA, XPO4, MANF, GNL3, C2CD4A, ATP5IF1, FAM120A, YARS1, ANP32A, PSMD8, IPO5, PLK1, FCF1, FOSL1,
SNRNP48, UQCRFS1, FAM135A, HNRNPL, GLS2, SPCS3, NOL10, AAMP, CABP1, SAPCD2, PGK1, TIMM10, NHP2, CCZ1B, RNMT, DPM1, EBNA1BP2, CS, GALE, CACYBP, MBIP, ADGRG6, SNRPC, TUBA1B, EIF3B,
TRPM2, PAGE1, EMC8, ACY1, PITPNC1, FOXN2, ZBTB2, MORF4L2, LYRM1, KHSRP, GOLT1A, HMGA2, NOSTRIN, RPRD1A, KIAA0040, SETD3, AP1S1, RHPN2, TUBGCP2, DKC1, TFAM, IDS, TOMM40, MAPRE1, PPP2CA,
NOB1, POM121C, NAXE, PUS7, SHC4, TRAPPC4, MRPS35, RANBP1, EXOC6, RAD23B, TSFM, SLC6A20, NAA25, PPY, TFRC, MAD2L1, NUP188, TPMT, RTRAF, DDN, BUD23, NUP98, SFXN1, MMP15, NELFCD,
DHCR24, EIF2B2, HAUS7, IPO7, RAN, MRPS7, UTP6, TAF5L, EXOSC8, UQCC4, NUDT5, SSR1, QTRT2, AGPS, S100A2, KPNA3, RRS1, DVL1, PRMT3, PSMB5, HSP90AB1, RPL15, SNU13, MAP2K2, GPN3,
HDGF, PSMD6, YKT6, S100A14, PTCD3, JPT1, QTRT1, NUDC, ASPH, DKK1, IFNGR1, FDPS, KLF10, GTPBP4, RPL8, CYB5B, LYPLA1, PUF60, TNFRSF10D, HDAC2, CHMP2B, LOC112694756, PHF5A, CANX, GALNT18,
RPLP0, EIF1AX, NDUFAF8, PAQR5, POLE3, EIF5, MRPL18, NR1D1, HOXA9, PSMC5, MRPL3, BARX2, H2AZ1, HOXC11, SLC38A1, SLC35B1, SLC25A22, SNRPA1, HOXA11, UBE2V2, PPP1R14B, ATP13A3, RPS5, NPRL3, HEATR1,
HS6ST2, UIMC1, CHID1, SIRT6, CLINT1, ZFPM1, SPNS2, LRIG3, NDC1, ZDHHC3, TRUB1, LAD1, RBM4, RRP12, RCC1, CCNQ, SLC30A5, KCNE3, TRABD2A, MTA2, EPS8L1, RNF114, AGR2, CDCA7, HMGA1,
HRAS, MPHOSPH6, TIPARP, PABPC4, GRPEL1, ABCB11, ACTL8, POP5, PDLIM7, SLC4A2, KPNA1, BPNT2, SPRY4, RFC3, BCS1L, EIF5AL1, NAT10, SEC11C, TIMM8A, CERS2, SUPT16H, SLC20A1, UBE2S, VPS33A, MAP2K7,
NACC1, MAL2, IL18, METAP1, EIF3H, DUSP7, PSMD12, LSG1, RIOX2, CHUK, DNAJC5, SLC38A5, SCNN1D, HSPA14, PYCR1, GTF2A2, AKR1B10, ARHGAP29, AMIGO2, TSR1, PSMB4, POLR1F, MRS2, CTBP1, ACSL6,
POLR3K, RAP1GDS1, NAA15, H3-3B, EIF2S2, DNAJC10, PPA1, SRSF9, DFFB, AIRIM, ADCY8, E2F4, DPP9, RASSF3, EXOSC7, PTP4A2, HSPH1, YWHAG, MAP2K3, UTP4, PKM, NT5E, EFHD2, LONRF3, MRPL37,
COTL1, NXT1, STARD7, SLC7A11, SELENOI, NPM3, NUDCD1, NEK4, SERPINB2, ITGB1BP1, UBFD1, GJB3, POLR1D, PEBP1, RPL6, NAF1, F3, TNS4, PPIB, TSLIG3A, RPUSD4, PAFAH1B2, PPID, NUP205, URB1,
PTDSS2, EBPL, DARS1, UAP1, DDX18, GPS1, SERPINB5, RPS3A, RITA1, SLC6A8, PUS1, FBXO9, TRIT1, ABLIM3, METTL13, SLC52A2, NPAS2, ALG3, TRAM2, PPARD, CFAP97, YME1L1, AKT2, RPL18, GDA,
BCR, MTFR2, GTF2E2, MRPL4, TSR3, LSM12, USP36, ANTXR2, KARS1, HSPA4, MRTO4, BZW1, KDM7A, GEMIN4, RPUSD1, TAMM41, UBE2G1, CAMSAP1, EARS2, TRIM28, SERPINB1, ABHD2, PRPF38A, CD320, CLCF1,
FAM174C, MGAT5, NAB2, TPI1, XRCC6, BZW2, RPL5, OAF, SLC39A3, EEF1D, GTF2H3, SMAD5, ARHGAP12, SMARCD2, ACTR3B, EVA1C, THEM6, PES1, TMT1B, NGDN, ESYT1, MSI2, CLPTM1L, APEX2, DNAJB6,
GFM1, YAE1, NRAS, SRPRB, FKBP10, B3GALNT2, ADAM19, ENTR1, MKLN1, DDX56, KATNB1, SPRY2, CDX1, EIF3I, EMG1, TAF9, BMP4, LTBR, BLMH, RPS3, RPUSD2, MCM7, EPHB2, MAK16, NUDT21,
CNIH1, PPP6R1, UQCC5, NGRN, SRP72, GNB1L, UGDH, CRLS1, GOT2, GNPDA1, MAIP1, MMGT1, URI1, NOL6, SUCLG1, LAMC2, TRA2B, FJX1, COL17A1, SLCO1B3, DPY19L1, DENR, SF3A1, BTBD1, PDCD2L,
IRS2, POLR2C, NME2, KLHL18, EIF3G, MAFK, VARS1, DNAJB1, SRSF10, NSUN2, SHCBP1, ADSS2, UTP14A, NUDT4, CTPS1, ZDHHC6, NOL11, TMX3, S100A11, SLC9A2, RPSA, MRPS24, EIF4A1, EEF1G, SMIM15,
EIF6, CDPF1, SEC23B, MTIF2, PPP5C, ARL4C, POLR2H, CDC42SE1, KCNH8, HBA2, SPRYD3, HINT1, ADAP1, ASF1A, CCNI, MRPL12, PLIN4, IMPDH1, PPP2R5C, HGH1, INPP1, CD55, IMP4, ASMTL, LAPTM4B,
HOXB6, SLC39A6, DDX3X, CIAPIN1, CCT4, LRP10, LTAP1, PEX5, TMED10, ATP5PB, OSGIN2, P2RX5, CRK, CIAO1, MRPS34, HNRNPA2B1, UTP25, GPAT3, E2F5, AGO2, POLD2, TOP1MT, LETM1, AIMP1, ENO1,
PSMB6, PTGES3, TRABD, NUP62CL, QRSL1, PRNP, EIF3J, EIF5A2, FABP5, UQCRC2, ATAD3B, SPOUT1, SLCO4A1, LAS1L, MRPS22, LPGAT1, TRMT2A, ERRFI1, PYGB, PLRG1, RNASE7, SPCS1, PSMD7, TIMM23, ST3GAL2,
CNOT10, MTRF1L, SNRPF, PODXL2, NAA10, TXNRD1, RPS23, GTF2H1, TRIM15, THUMPD2, COASY, SLTM, GART, UBASH3B, ADSL, ACTR5, SRPRA, WDR18, RNF126, MDFI, RPL35A, POLRMT, SDC1, EEF1E1, NOAZFP,
FUBP3, POLR3G, RPP40, IL33, RPS6KA4, UBE2N, INTS10, MIMS1, C8orf33, EMC7, NSDHL, CD44, MIURF, RAB3B, PFKM, ABCF2-H2BK1, STYXL2, SRXN1, TARBP1, ZNF207, ARF6, AHSA1, RBM38, UBA2, CDC42EP1,
ANXA6, MRPL50, SRP68, SHB, STAMBPL1, RUNX1, JMJD6, FASTKD1, NUDT15, LUC7L, RABEPK, PMPCA, NMD3, ANAPC7, TBL2, RAP2C, TPM2, NFIX, PEX3, RAB5IF, RPGR, MRPS6, ATP2A2, PARPBP, ARL4A,
NCLN, PUS7L, G2E3, FRMD5, NUS1, PPIA, SLC25A5, DUSP4, CSTF2, ENOPH1, STT3A, NDUFB6, GADD45GIP1, NOLC1, HOXB8, PHLDA2, MRPL55, GTF2F2, IL2RG, PREB, ADORA2B, CTSC, OAZ1, FEN1, SEC13,
ORAI1, KDM1B, RUVBL1, SHQ1, OLA1, ITGB1, SET, APMAP, MRPL21, SNRPD3, LRRC59, HNRNPDL, IFRD2, PA2G4, SACM1L, WDR4, ELOF1, ITPK1, HSDL2, MRPS2, JKAMP, LRRC37A3, LRFN4, RBMX, WDR36,
POLDIP2, MST1R, STK26, PSMC2, EFNB1, IL17RB, NAP1L1, SEMA4B, PAM16, LDLR, RSL24D1, DHX9, RBM14-RBM4, GCSH, EPAS1, DCAF13, TRIAP1, PRDX4, LONP1, INTS8, MEMO1, DDX1, TIMM13, CTU2, MRFAP1,
SLC25A21, PLOD3, DAXX, PTBP1, CLCN3, NPM1, MCRS1, EIF2B3, MCM10, GAN, PRELID1, CEBPA, REXO2, ANAPC1, COMMD3-BMI1, TXNL1, PCGF6, PITRM1, PI3, ELOVL1, ITPA, PLAAT3, PAQR4, KLK6, GALK2,
CEACAM1, ATG3, CORO1C, GRID1, WDR77, GNPNAT1, PRELID3B, TOMM22, SLC10A3, RARS1, TTLL12, CPOX, TBC1D30, GALNT5, PSMG3, RAB7A, PSMA6, POLR3E, SLC5A6, SGMS2, CDK5RAP1, NOMO1, AGPAT5, SHLD2, POLR1G,
TTLL4, NSMAF, PGAM5, RIOK1, CGB5, AGPAT2, HDHD5, DLAT, MAP7, KCNN4, CDC20, CBFB, PCBP2, EPHA1, EIF2B5, LMNB2, DCUN1D5, SERP1, CSK, PPIF, PSME3, ZNF598, UBE2K, POLR3H, SERPIND1,
SMU1, PPP1CA, IDH3B, HSPE1, SKIL, TRNP1, SCOC, E2F3, EEF2, IPO11, BCL7B, ETV5, MAT2A, DUSP6, MFSD2A, NUP160, HSPBP1, GPX2, INTS13, SLC25A10, FGFR4, APEH, SELENOT, AK2, ACSS1,
IL20RA, MYC, SOCS3, LMO7, RPF1, GPS2, PTPN3, GCN1, EIF2S1, FARS2, CSDE1, THAP4, SSBP1, ZPR1, PSMF1, IARS1, PSMC3, RABGGTB, AHCY, NSA2, PNO1, RRP9, CHCHD2, GMDS, SF3A3,
IMPDH2, SCFD2, EIF2S3, EIF3D, AHCTF1, BRIX1, GPA33, CFAP298, WDR5, CLUH, TGFBRAP1, NDUFS3, GSR, PRIM1, NAA20, CCDC47, SLC7A6, PPTC7, MPRIP, TOMM5, CSNK2A2, PPM1G, CCT7, RFT1, DSCC1,
ORMDL1, HMOX2, SRFBP1, TOMM34, COL10A1, ARL5A, DGKZ, NDUFAF2, PDSS1, HNRNPA1, TSLIG3B, SERPINE2, AP2M1, RPL4, OSBPL10, MRPS15, MLEC, QSOX2, TIMM44, POLR1B, ATP5F1A, HAS3, MARS1, RNF145, VTA1,
CHORDC1, EFTUD2, PYDC1, PPT2, TXLNG, NCDN, NOP2, COA4, VPS37B, UPP1, NSUN5, NOP56, DIS3, XPO6, SLC30A6, ATP1B3, ATOX1, PHKA1, EIF4G1, ORC5, PSMC6, SF3B5, TRAPPC2L, PCID2, GLRX3,
PSMD11, CTNNBL1, APEX1, CCNF, HNRNPD, SSU72, FFAR4, UFD1, MAPK15, RPF2, SLC35A3, MAPKAPK3, PRPF4, PSMB1, USP5, CEACAM6, CCND1, TOB1, ACTL6A, TMEM138, STK17A, CUL4A, FBXO45, CELF1, DNAJC11,
SCFD1, NOP58, DDX5, NOC2L, CCT3, G3BP2, CD46, RPP21, IRF8, CNBP, DNAJA3, NUP50, FBXW5, CYP39A1, YWHAE, SBF1, EXOSC3, KLK10, STK40, SRRT, SPRED2, RRP7A, FTSJ1, SLC35G1, EIF3K,
FKBP4, CTR9, SIGMAR1, VDAC1, UBL4A, AKT1S1, HNRNPM, NAA30, MON1A, PALD1, RXYLT1, HAT1, PSMC4, SHH, DCTPP1, PDS5A, GLB1L2, GLIPR1, PDCD2, MED12, NUP58, MTO1, MTX2, MTHFD1, ETFA,
RPS2, UGT1A1, PRDX5, SPRY1, IER2, CEMIP, PSMA5, PTPN12, VKORC1L1, PPP1CC, SMYD5, RCOR1, NECAP1, SRMS, ZMPSTE24, CAPN15, HYOU1, RACK1, RNASEH2A, MARS2, SWI5, NDUFAF1, POLR3B, PAK1IP1, IL13RA2,
CEACAM5, ADGRE2, CDCA5, BLTP2, AMPD2, WDR3, WDR43, RPS7, ITGA6, NAA50, F12, TBC1D14, PSMD4, RBM39, PRSS12, LTV1, RPL11, PHETA1, SNRNP40, SOD1, CSTF3, PMEPA1, ANAPC5, SEPTIN7, SLC25A17,
CLDND1, EIF4A3, RRN3, VASP, SRP9, IER3, CCDC85C, COX11, GJB4, FAT1, TMEM147, AASDHPPT, CBX3, PTDSS1, BCAP31, SFXN4, EIF3L, OGFOD1, SUPV3L1, AKIRIN1, RAB1A, HSPA9, DOLK, MRPL19, TCF7L1,
ATIC, MRPL36, DDX39A, DEK, DDX54, AIFM1, MTREX, HSPA5, UQCC1, TUBB4B, PHLDA1, ATP6V0A2, C1orf21, SLC35D3, NUP37, UBE2F, MTMR2, RPS14, SERTAD1, GAR1, ELOVL6, RBM10, S100A6, MYCBP, PCGF1,
TNFSF15, EEPD1, CSNK1A1, KANSL2, PARL, MYB, DLX2, MRPL9, CDC40, GPHN, CCT6A, POLR2G, CAP1, FBRSL1, SINHCAF, NABP2, CHAC2, PSMD13, GRWD1, SAMM50, MRPL45, NOP10, ANKRD40, PSMA7, NIBAN2,
TGFA, MRPL44, FKBP14, HNRNPAB, PAXX, SETD7, MRM3, PWP1, IRF3, THOC5, TIMM17A, SSNA1, MOGS, RGS16, TBL3, PPP2R2A, WDR12, SERBP1, CYCS, RPN2, DHX37, ISG20L2, RSL1D1, CDK4, CSE1L,
AK8, BCCIP, TNFRSF1B, ARCN1, ARMC6, KLHL42, SNRPB, ADGRF1, TIMCC, APIP, MTDH, HNRNPK, UBE2J2, LGALS3, ILF3, NOC4L, EPHA2, SIRAL1, HOMER1, FASN, RTCB, ZDHHC20, SOWAHC, C1QBP, SPPL2A,
MGST1, UBLCP1, EEF1AKMT4, GHITM, PLPBP, ECT2, TMEM201, TMEM123, PABPC1, CCT5, PHB1, MTAP, PVR, AFG2B, RRM2, NRDC, BOP1, ATAD3A, NDUFAB1, AKAP12, PRPS1L1, CLDN2, PSMC1, ITPRID2, PFKP,
IRAK1, TIPIN, NKRF, DUSP5, PXDN, CISD3, TELO2, TCP1, REG4, VDAC2, NAA35, DIMT1, HNRNPC, MTFR1, RPL14, GK, PRPF19, SORD, GFUS

Gene list: GSE118548 1 V 3 TRAMETINIB HUMAN
Study: GSE118548
